# CPC020 MCF7 6H-BRD-K53308430-10.0

Organism: Homo sapiens
Source: Enrichr library LINCS L1000 Chem Pert
Set type: genes differentially expressed after treatment with a drug or compound
Resource: https://clue.io/

Up-regulated or higher (72):
- DYNC1LI2 (dynein cytoplasmic 1 light intermediate chain 2)
- ERG28 (ergosterol biosynthesis 28 homolog)
- AGRN (agrin)
- GAPDH (glyceraldehyde-3-phosphate dehydrogenase)
- GAR1 (GAR1 ribonucleoprotein)
- HDGFL3 (HDGF like 3)
- CYSLTR2 (cysteinyl leukotriene receptor 2)
- PSMB10 (proteasome 20S subunit beta 10)
- NPR2 (natriuretic peptide receptor 2)
- GARRE1 (granule associated Rac and RHOG effector 1)
- RBM6 (RNA binding motif protein 6)
- CD55 (CD55 molecule (Cromer blood group))
- AQP1 (aquaporin 1 (Colton blood group))
- FUBP1 (far upstream element binding protein 1)
- GPRASP3 (G protein-coupled receptor associated sorting protein family member 3)
- CAPNS1 (calpain small subunit 1)
- ISOC1 (isochorismatase domain containing 1)
- PTK2B (protein tyrosine kinase 2 beta)
- HCG4 (HLA complex group 4)
- AK2 (adenylate kinase 2)
- APBB2 (amyloid beta precursor protein binding family B member 2)
- ARRB2 (arrestin beta 2)
- GHR (growth hormone receptor)
- IQGAP1 (IQ motif containing GTPase activating protein 1)
- ADSL (adenylosuccinate lyase)
- CD3E (CD3 epsilon subunit of T-cell receptor complex)
- CDC14B (cell division cycle 14B)
- AOX1 (aldehyde oxidase 1)
- ANXA2P2 (annexin A2 pseudogene 2)
- CYP2E1 (cytochrome P450 family 2 subfamily E member 1)
- ATAD2 (ATPase family AAA domain containing 2)
- APEH (acylaminoacyl-peptide hydrolase)
- FGF14 (fibroblast growth factor 14)
- RASA1 (RAS p21 protein activator 1)
- TMEM258 (transmembrane protein 258)
- CCDC30 (coiled-coil domain containing 30)
- DENR (density regulated re-initiation and release factor)
- CAPN1 (calpain 1)
- CLCA2 (chloride channel accessory 2)
- BABAM2 (BRISC and BRCA1 A complex member 2)
- ATP6V1C1 (ATPase H+ transporting V1 subunit C1)
- CGREF1 (cell growth regulator with EF-hand domain 1)
- CAPN6 (calpain 6)
- EHMT1 (euchromatic histone lysine methyltransferase 1)
- AP3S2 (adaptor related protein complex 3 subunit sigma 2)
- CCDC144A (coiled-coil domain containing 144A)
- ATXN10 (ataxin 10)
- DPF2 (double PHD fingers 2)
- CARMIL1 (capping protein regulator and myosin 1 linker 1)
- EID1 (EP300 interacting inhibitor of differentiation 1)
- DICER1 (dicer 1, ribonuclease III)
- PACSIN3 (protein kinase C and casein kinase substrate in neurons 3)
- DPM3 (dolichyl-phosphate mannosyltransferase subunit 3, regulatory)
- PLS1 (plastin 1)
- ALPG (alkaline phosphatase, germ cell)
- TRPM3 (transient receptor potential cation channel subfamily M member 3)
- CEP85 (centrosomal protein 85)
- CLN5 (CLN5 lysosomal BMP synthase)
- HADHA (hydroxyacyl-CoA dehydrogenase trifunctional multienzyme complex subunit alpha)
- APOE (apolipoprotein E)
- IL1R1 (interleukin 1 receptor type 1)
- GJB3 (gap junction protein beta 3)
- CNDP2 (carnosine dipeptidase 2)
- ALDH3B1 (aldehyde dehydrogenase 3 family member B1)
- ARMH3 (armadillo like helical domain containing 3)
- NFIB (nuclear factor I B)
- ADH5 (alcohol dehydrogenase 5 (class III), chi polypeptide)
- ATN1 (atrophin 1)
- FSHB (follicle stimulating hormone subunit beta)
- AKR1C1 (aldo-keto reductase family 1 member C1)
- CALU (calumenin)
- GYS1 (glycogen synthase 1)

Down-regulated or lower (21):
ADAP2, ASGR2, ASXL2, BBS4, BGN, CAPZA2, CDH11, CHRNA5, CHST3, DNAI2, FEZ2, FHL2, G3BP1, ICOS, IL21R, KIAA0319L, LMO4, NOSIP, PAXBP1, SLC30A10, STAT3
